Organism: Homo sapiens
Source: Harmonizome dataset LINCS L1000 CMAP Signatures of Differentially Expressed Genes for Small Molecules
Set type: small molecule perturbation
Association: gene-small molecule associations by differential expression of gene following small molecule perturbation
Measurement: gene expression by L1000 assay

Increased expression (22):
- 1060P11.3
- C14orf132 (chromosome 14 open reading frame 132)
- CD44 (CD44 molecule (IN blood group))
- CDKN1C (cyclin dependent kinase inhibitor 1C)
- CES1 (carboxylesterase 1)
- DAXX (death domain associated protein)
- EIF4G1 (eukaryotic translation initiation factor 4 gamma 1)
- ENPP2 (ectonucleotide pyrophosphatase/phosphodiesterase 2)
- GULP1 (GULP PTB domain containing engulfment adaptor 1)
- HLA-DRA (major histocompatibility complex, class II, DR alpha)
- HOXC6 (homeobox C6)
- IGFBP7 (insulin like growth factor binding protein 7)
- MDK (midkine)
- MEIS1 (Meis homeobox 1)
- N4BP2L2 (NEDD4 binding protein 2 like 2)
- PYCARD (PYD and CARD domain containing)
- RGL2 (ral guanine nucleotide dissociation stimulator like 2)
- SERINC5 (serine incorporator 5)
- SLC35E2B (solute carrier family 35 member E2B)
- SMC1A (structural maintenance of chromosomes 1A)
- SYT1 (synaptotagmin 1)
- XIST (X inactive specific transcript)

Decreased expression (30):
- RPS4Y1 (ribosomal protein S4 Y-linked 1)
- BHLHE41 (basic helix-loop-helix family member e41)
- DDX3Y (DEAD-box helicase 3 Y-linked)
- SLC39A4 (solute carrier family 39 member 4)
- TNFRSF11B (TNF receptor superfamily member 11b)
- MAFF (MAF bZIP transcription factor F)
- CCL2 (C-C motif chemokine ligand 2)
- FHL2 (four and a half LIM domains 2)
- SPEN (spen family transcriptional repressor)
- CSTA (cystatin A)
- RELB (RELB proto-oncogene, NF-kB subunit)
- JUN (Jun proto-oncogene, AP-1 transcription factor subunit)
- TIPARP (TCDD inducible poly(ADP-ribose) polymerase)
- PMP22 (peripheral myelin protein 22)
- LTF (lactotransferrin)
- EREG (epiregulin)
- IER3 (immediate early response 3)
- FCGBP (Fc gamma binding protein)
- HP (haptoglobin)
- CDC42 (cell division cycle 42)
- EMP1 (epithelial membrane protein 1)
- CTSZ (cathepsin Z)
- KRT14 (keratin 14)
- GLIPR1 (GLI pathogenesis related 1)
- GBP1 (guanylate binding protein 1)
- SERPINE1 (serpin family E member 1)
- CDKN1A (cyclin dependent kinase inhibitor 1A)
- KRAS (KRas proto-oncogene, GTPase)
- TPM4 (tropomyosin 4)
- CCNE2 (cyclin E2)

Gene set: BRD-K49328571_dasatinib_SKBR3_3_h_3.33_um
